Organism: Homo sapiens
Source: Harmonizome dataset LINCS L1000 CMAP CRISPR Knockout Consensus Signatures
Set type: gene perturbation
Association: gene-gene associations by differential expression of gene A following perturbation of gene B
Measurement: gene expression by L1000 assay

Increased expression (250):
CDKN1A ZNF91 ISG15 IFI6 LGALS3BP PRDX2 TENT5A NEAT1 PHLDA2 CANT1 BASP1 DCLK1 HSPA1A GUSBP3 TNFRSF10B MAGED2 PLAT NEFH GOLGA8A MIR22HG GLA STC1 TARP IFI27 SOCS1
AZGP1 CYFIP2 MICAL2 ZNF160 HMOX1 ADI1 FBP1 IRF7 SCUBE2 TPBG SLC39A6 LRRC17 CCNG2 CTSA NPIPB3 PCP4 CPM EIF2S3 EGR3 RGS16 NOTCH2NLA NR4A2 HOXB6 GALNT7 OSBPL10
SC5D STC2 BRD2 DDIT3 CXCL14 S100A11 RRAGC SGK1 ADIRF PSMB8 ATP8A1 REL LRRN3 ATP8B1 ESYT1 TBL1X ZNF652 TRIB3 PTN RABEP2 CXCL8 MAP4K4 SLC38A1 TMSB15A GDF15
PPARG LEF1 MX1 MSRB2 MAOA PRSS8 QPRT SHC1 SPATA20 STUB1 HMGCS2 CSNK1D NDUFS8 YWHAB IRF9 LRPAP1 MAF CREM ZNF721 ZMAT3 TBC1D9 SMPDL3A PPP1CA TRAF5 GADD45A
SLC2A3 TIMP1 TMEM87A CCN3 TFF3 DEGS1 ARG1 AP1S1 ZNF44 PPIC SEPHS2 EIF5A PXDN S100A4 RSL1D1 PPP1R13B APOLD1 MKNK2 NEU1 ABCB1 VEGFC BTK EPHA4 WDR45 EDN3
MYLIP ARMCX6 ARPC1B EFNB2 MAP7 KRT18 GTF2H3 SEC61G ABAT IFIT1 GRN EXOC7 IFI44L SCG5 CTH ANKRD11 CHMP2A DHRS2 EDF1 ZNF589 DIP2A SLC20A1 JMJD6 TCEAL4 FOSB
RGS13 SETD5 ACOT9 RTL8C TRIM58 NFKB1 APMAP RNASET2 CA2 ATP2B1 TNIP1 ERP29 NTM CD79B SARAF KLK3 RNF125 SQSTM1 BCHE HLA-B INPP4B ERAP2 ZNF611 FOLR1 ZNF430
ING2 UBA1 OAS1 AKIRIN1 ELF4 SCAND1 MRPS30 WFDC1 KRT20 ACBD3 OFD1 EMC3 GLB1 SEPTIN9 LAMP1 PKM EIF3G BTG1 RBM3 GLRX MLPH PIEZO2 IER5 PGAP6 CDIPT
ATP6AP2 NRIP3 IL1B SH3BGRL3 MAST4 AKR1B1 RBKS ARAP2 HAL CYTL1 WDR1 PELO RPS6KA3 GOLGA8H RND3 TFPI2 PCLO NKX3-1 SLC19A2 NBPF10 ERGIC3 UGT2B28 SKAP2 HLA-DRA LRP4
GADD45B PIP CX3CR1 PFKP QSOX1 ACSL1 FABP1 GSN ZNF394 SPP1 OAS2 RNF4 SPATS2L CPNE1 IL7R BANP HLA-E HLA-C CTSL MAGED1 MAP1LC3B LGALS3 DDIT4 MET SS18

Decreased expression (250):
CYP1B1, ALDH1A1, CLDN10, COQ8A, ALDH3A1, S100A8, SLPI, S100A9, MUC5B, DAPK1, PBX1, GATM, PPP1R3C, ADH1B, SUB1, GABRP, EFEMP1, RARRES1, NFKBIE, PAPSS2, MUC16, ALDH1A3, SIRT3, H1-10, C1R,
SEPTIN10, AKR1B10, TGM2, DLK1, MAL, KRT13, SRC, H1-2, DEFB1, ADA, KDM5D, IGFBP4, SIRPA, PITX1, MDFIC, OLFM1, DHRS3, SERPINB9, ME2, MEN1, PALMD, FGG, CSTA, PROM1, PLSCR4,
MMP12, CYP26B1, PLCB1, KRT6A, GRWD1, COL5A2, GATA6, KLK6, ID4, MYH2, CCNA2, CCP110, SPRR3, CALD1, TFRC, ADGRG6, PNMA2, PTCH1, IDH2, FCGRT, GLUL, GAS1, AFF1, CCNF, INSR,
EIF1AY, SPARCL1, CD40, S100A7, CEACAM5, ADGRG2, SRGN, TM4SF4, FAM3C, C1S, IL15, GNAQ, AASDHPPT, CDC42EP4, FMO2, AXL, CRNN, C1QA, MYL2, ZNF451, CRCT1, MZB1, PTGES, POLE2, UPK1B,
TPM2, STK38L, SCEL, NEIL3, LIG1, FOXM1, FADS1, PDE4B, RAD51AP1, SPON1, CLIC5, KIF11, LAMP3, DNA2, PRKDC, BHLHE41, SEH1L, FBXO3, FCGR2B, TLR4, SERPINB3, NPM3, FZD6, RIPK4, FOXN3,
MEIS2, PRKCA, PAPSS1, CALR, MEIS1, SQLE, PDGFRA, CIT, LZTFL1, DEPP1, CTNNAL1, SERPING1, TMPRSS11D, SLC5A6, PTGIS, PRDX3, MCOLN1, EHBP1, CDC42BPA, TNNT1, CTNND1, CHRDL1, DCUN1D1, UBR7, H2AC6,
ACYP1, CEP55, TCF7L2, SEL1L, RHCG, GLCE, PSIP1, CD1E, ADAM28, PCSK1, CD14, NXN, MSLN, AHNAK2, TCEA1, DHCR24, RNASE1, TCEAL9, RDX, OPHN1, CALML3, CLU, KIF1B, TNFRSF17, FUT1,
C1QB, HSPA2, CUTC, ST6GAL1, FPR3, CD163, CDT1, TESC, MMP7, REG3A, RANBP9, PPL, QKI, VSIG4, TBL1XR1, AMPD1, PLK1, PLTP, SLAMF7, CYP24A1, ATP2A2, ACAT1, GPRC5B, DSCC1, EHD2,
CLIP3, LPAR6, BICC1, PYROXD1, RAD54B, MYBL2, LYPD1, YBX3, SH3YL1, LACTB2, PLGRKT, SCARA3, SIK1, DCUN1D4, BIRC5, IL2RG, GSTA4, ANP32E, FXYD2, GCNT3, VAMP5, CXCL5, ANP32A, AKR7A3, ADISSP,
SMCO4, PLAA, CRIM1, WDHD1, CRIPT, KCTD12, ANXA1, SDC1, DDX1, DOK5, TMEM45A, REG1B, LY6D, CXCL11, KPNA3, CD48, ANKRD46, IRF6, IFT81, ARHGAP19, PODXL, SCGB1A1, TRIP10, SLURP1, SERPINA5

Set: HIF1AN
hypoxia inducible factor 1, alpha subunit inhibitor.  (NCBI Entrez Gene Database, 55662)
Link: https://ncbi.nlm.nih.gov/gene/55662
